Organism: Homo sapiens
Source: Harmonizome dataset LINCS L1000 CMAP Signatures of Differentially Expressed Genes for Small Molecules
Set type: small molecule perturbation
Association: gene-small molecule associations by differential expression of gene following small molecule perturbation
Measurement: gene expression by L1000 assay

Increased expression (66):
1060P11.3 ABHD4 ACAA1 ACSL1 ADGRG2 ADH1B ALAD ASS1 BDH2 BEX3 C5 CADM1 CAT CCNG1 CDKN2C CEBPA CES1 CFB CFD CPA3 CPS1 CPVL CTSG CXCL12 CYP27A1
EPB41L4B EPHX1 FADS1 FADS2 FAS FOLR1 FTH1 GDPD5 GGH GLUL GPRC5B GPX3 GSTA4 HBB HLA-DQA1 HMGCS1 HMOX1 HSPA2 MSMO1 NREP PDGFD PDZK1 PLPP3 PRKAR2B PRUNE1
RETREG1 RHOBTB3 S100A8 SCD SHTN1 SLC27A2 SLC39A8 SNN STAT3 STXBP2 TM7SF2 TMSB15A TMT1A TPSAB1 TPSB2 VAT1

Decreased expression (71):
SDC4, CCN2, TGFBR2, TFPI, ODC1, INPP1, TNFRSF12A, ICAM1, PHLDA2, CEACAM1, KRT8, CXCL8, FAM3C, EPHA2, AREG, PLAC8, KRT13, IGHM, PFKP, SULF1, IER3, CCL20, HES1, ADM, AKAP12,
FOSL1, PRMT1, DUSP5, UBE2S, CEMIP2, CCN1, MMP9, ELK3, JAG1, RBPMS, ERG, ISG20, GPRC5A, TIMP1, POU2AF1, STK17A, PDAP1, SERPINE1, PRKCH, EGR3, MAFF, EMP1, GLRX, HBEGF, HOPX,
ITGB5, SINHCAF, PHLDA1, TNFRSF21, CD200, NT5E, SLC2A3, KRT18, CD55, SPTBN1, DUSP6, FHL2, CD58, ITPR1, NQO1, ENC1, SOX4, HLA-DQB1, SLC16A3, SMURF2, BMP4

Gene set: BRD-K37687095_AZD-8330_HEPG2_24_h_0.37_um
